Organism: Homo sapiens
Source: Harmonizome dataset Tahoe Therapeutics Tahoe 100M Perturbation Atlas
Set type: drug perturbation
Association: gene-drug perturbation associations by differential expression of gene following drug perturbation
Measurement: gene expression by RNA-seq

Increased expression (100):
ZEB1, FRMD6, SGMS2, PHC2, INTS6, GFPT2, SAMD4A, HNRNPA2B1, ARHGAP22, WNT2B, RCOR1, AGO2, HMGA2, SFPQ, ASAP2, PUM3, KDM6B, WNK1, BICD1, DDX10, STAU2, ZNF800, HNRNPH1, MCL1, SATB2,
SPTAN1, RPL23, H1-4, GMDS, IMMP2L, FLNA, RPL3, AEBP2, PTPRG, PHF14, ANKRD11, CBFB, SCFD2, TRAPPC9, RPS4X, HPCAL1, PLEKHA6, CTBP2, SPIDR, AHNAK, SRSF1, TRIB1, MYH9, CPNE1, PIEZO1,
SON, PPP6R3, THADA, EEF1A1, KPNA4, WDPCP, ACTN4, CORO1C, MPP2, GATAD2A, CAMTA1, SRCAP, HDAC4, NUDC, MAD1L1, MGAT5, ARHGAP31, TIMP1, CMIP, RPSA, BRD2, SUPT6H, IER2, PRELID2, RBM19,
TBC1D22A, DNAH14, CTNNA1, EHBP1L1, ANKAR, SKI, UBASH3B, SRSF5, MOSMO, CORO2B, STK24, MSH4, PMM2, USP7, ANKRD18A, DENND5A, VPS13B, AATF, TASP1, KLF10, USP8, PTPN1, MX1, SPRY4, EEF1D

Decreased expression (100):
DLC1 PABPC1 HSP90B1 ELL2 NAV3 HSPA5 HDAC9 SEMA3A ITGB1 RBPJ IARS1 CALD1 MMAB MCTP1 PBX3 TRIO PDIA3 ARHGEF28 TPM4 JMJD1C FRMD4A GOLGA4 GAPDH BIRC6 PTK2
RPS6 ZNF292 FLNB GBE1 NF1 ZBTB20 MAST4 LPP CRIM1 LAMB3 KMT2C FNDC3B AKAP9 DGKI OSBPL8 ANTXR2 CANX BNC2 ADAMTS6 SUPT3H CALU GLG1 SMURF2 PSMD14 MTDH
MAP4K5 RASA2 PPP2R2A MACF1 ANXA5 RB1CC1 EEF2 TPD52 UAP1 TTR TCF12 HSPA9 NFKBIZ COG5 ERO1A ETS1 HSP90AB1 WAC MKLN1 TEAD1 BRAF HERC4 RTN4 CDK6 CACNA2D1
SNX9 SLC38A1 SEC31A IQCJ-SCHIP1 CRY1 ACTG1 ANKIB1 SEC24A CASP4 RPS8 LMAN1 BBX SEC24D USP3 CAPN2 MDM2 ARFGEF3 TRAM1 NAP1L1 SCMH1 IGF2BP2 UBA6 P4HA1 EPRS1 PRKCE

Set: Clonidine (hydrochloride)_RKO
Clonidine (hydrochloride) perturbation in RKO cell line (Tahoe Therapeutics)
